Baf Yields Intra-Complex Lethalities GSE108388 13
Homo sapiens, Enrichr library RNAseq Automatic GEO Signatures Human

Study: GSE108388
Set type: genes differentially expressed between conditions of a GEO RNA-seq study

Up-regulated or higher (250):
ACSL4, ADAMTS3, ADAMTS9, AK4, ANK2, ANKRD1, ANXA1, APBB2, APOE, AQP4, ARL4C, ASAH1, ATG4C, BACC1, BCL6, BEX3, BPGM, C14orf132, C1R, C3orf52, CA11, CCDC80, CDCA7L, CDH10, CDH4,
CDH9, CDHR1, CDX2, CEACAM1, CERS1, CGAS, CHRNA3, CHRNB3, CHST6, CNTN4, CNTN6, COL26A1, CPVL, CRABP1, CREB3L1, CRIP3, CRLF1, CRTAP, CTH, CTSC, DDX1, DMD, DYNC1I2, DZANK1, EBF1,
ECHDC2, EGLN3, EIF4E3, ELOVL6, EMP1, EPHA7, ESRRG, ETS1, ETV4, EVA1A, EVA1C, EYA4, FAM169A, FBXO2, FERMT2, FMNL1, FN1, FNDC5, FOXD3, FST, FTL, GAB2, GAD1, GALNT10, GALNT11,
GALNT6, GIPC3, GLUL, GNAO1, GOLM1, GPM6B, GXYLT2, HEXB, HEY1, HOXB13, IFIT1, IFIT2, IL13RA1, IRAG2, ITGA6, ITM2B, ITPRIPL1, JADE2, JAK1, JARID2, JUN, KCNK6, KCTD11, KCTD16, KIAA0319L,
KIAA1217, LACTB, LGALS1, LGR4, LHFPL6, LIMA1, LIN28A, LIPG, LMO4, LOX, LRIG3, MACROH2A2, MAN1C1, MAT2B, MED14, MEGF11, MEIS2, MICU1, MMP24, MN1, MR1, MYCN, MYO1B, MYOF, MYRIP,
NAP1L2, NCALD, NCR3LG1, NEBL, NEDD9, NEK3, NIBAN1, NKX6-1, NPTN, NPTXR, NR6A1, NRCAM, NRG1, NRIP1, NRP2, NTN1, NUAK1, PALLD, PARP8, PAX6, PCDH19, PCDH7, PCDH9, PCDHB2, PCYT1B,
PDE2A, PDE4B, PGAP1, PGM1, PHACTR2, PHLDB2, PI15, PITPNC1, PJA1, PLA2G3, PLA2G4A, PLD1, PLEKHA4, PLEKHG1, PLPP1, PLS3, PLXNC1, PMP22, POFUT4, PON2, POU6F2, PPM1B, PPP1R12B, PRAME, PRDX6,
PRIMA1, PRKAG2, PRRX2, PRSS12, PRSS35, PSAP, PTGER3, PTPN3, PTPRM, RAB8B, RAP1GAP2, RBM20, RFX4, RGS20, RND3, ROR1, RPS6KC1, S100A11, SAMD4A, SASH1, SAT1, SCG2, SCN9A, SDC3, SEMA6D,
SEZ6L2, SHISA3, SHROOM3, SHROOM4, SIPA1L1, SIPA1L2, SIRPA, SLC17A8, SLC2A3, SLC35B3, SLC7A3, SLC9A4, SMIM10L2A, SMS, SOSTDC1, STAT6, STEAP1, STEAP1B, SYBU, SYT17, SYT2, TAL1, TC2N, TENM4, TFAP2A,
TFCP2L1, TGFB3, THBS1, THSD7B, TIAM2, TJP2, TLE1, TLE2, TMEM178B, TMSB4X, TNIK, TNMD, TUBA1A, TUNAR, USP9X, VEGFC, VIT, VLDLR, WASL, WDR44, WIPF3, ZFAND5, ZNF329, ZNF518B, ZYG11A

Down-regulated or lower (250):
ABCC1 ACTG2 ADAMTS7 ADGRL3 ADRA1A AFAP1 ALDH3A1 ALX4 ANO4 APBA1 APELA ARHGAP6 ARID1A ARMC9 ARX ATP10D BAALC BASP1 BCL2L1 CA5B CA8 CACNB2 CAPN6 CCDC50 CCDC9B
CCL2 CD55 CDK2AP1 CELF2 CEP78 CHL1 CHMP4C CLDN1 CLEC2B CMKLR2 CNTNAP2 CNTNAP3B COBLL1 COL11A1 COL19A1 COL4A3 COL4A4 CSMD1 CTNNA1 CTNNB1 CYBB CYP39A1 CYYR1 DACH1 DACH2
DCLK1 DDAH1 DIPK2A DIRC3 DLC1 DLG2 DOCK8 DYRK2 EBF3 EEIG2 ELAVL2 EN1 ENOX2 ENPP4 EPB41L4B ERMN ETS2 FAM124A FAM124B FASTKD2 FBXO17 FERMT1 FEZF1 FGFR2 FLRT2
FOXA1 FOXG1 FRMD4A FUT8 FUZ FXYD6 FZD10 GABRA5 GADL1 GALNT5 GCLC GLB1L2 GLP1R GPC4 GRAMD1B GREB1L GRIK2 GRINA GSTM3 HCLS1 HOXA11 HOXA5 HOXA6 HOXA7 HOXC10
HS3ST5 HYCC1 IAH1 IFI16 IFT81 IGFBP5 IGSF11 IL1RAP IPO5 ITM2A KCNE3 KCNH8 KIRREL1 KIT KLF5 KMT5C LAMA2 LAMA4 LAMB1 LANCL3 LIN7A LMO3 LRP1B LRRC1 LRRN1
LRRTM3 MAF MAMLD1 MEF2C MET MFAP2 MGAT4C MGMT MMD MME MOCS2 MORF4L1 MSL3B MSX2 MYO10 NALF1 NBEA NEDD4L NELL1 NEXMIF NIPAL4 NKX3-2 NLGN1 NMNAT2 NPNT
NPR2 NR4A2 NSG1 NUDT11 OLFM3 OSBPL10 OTX2 P2RY1 PABPC4L PAK6 PAQR3 PAX2 PDE10A PDE11A PDE1B PDGFC PDPN PDZRN3 PGM5 PIAS2 PKIA PLEKHA5 PLXDC2 POF1B PPFIA2
PPP2R2B PRDM16 PREX2 PRICKLE1 PRRG1 PRRX1 PSMB8 PTPRJ PTPRN2 PURA PXDN PYGL PYROXD2 RAB28 RAB36 RADX RBMS1 RIMS4 RNF152 RORA RUNX1T1 SALL3 SAPCD2 SATB1 SEMA3D
SERP1 SFRP1 SGCD SGMS2 SKAP2 SLC71A3P SLIT2 SLIT3 SLITRK3 SNTG2 SOAT1 SOCS2 SOX6 SPOCK3 STAC STING1 STX18 SYDE2 SYK TAFA5 TCEAL9 TFAP2C TGFBR2 THBS2 THRB
TIPARP TMEFF2 TMEM150C TMEM47 TMEM59 TNFRSF21 TNS3 TOX TRAF3 TRHDE TRIM22 TRIM9 TRO TRPM3 TSPAN12 TUBB3 UBE2D1 UBE2E3 WASF1 WWTR1 ZBTB18 ZNF385B ZNF608 ZNF711 ZXDB
